Organism: Homo sapiens
Source: Harmonizome dataset NIBR DRUG-seq U2OS MoA Box Gene Expression Profiles
Set type: drug perturbation
Association: gene-drug perturbation associations by differential expression of gene following drug perturbation
Measurement: gene expression by RNA-seq

Increased expression (2):
POLR2L, ARF6

Decreased expression (1):
DAZAP2

Gene set: BE-33-IM71_0.01uM
Dose=0.01uM, 1-Naphthalenecarboxamide, 6-[(2-amino-4-pyrimidinyl)oxy]-N-[4-fluoro-3-(trifluoromethyl)phenyl]-, VEGFR-2 (FLK-1/KDR) Inhibitors targeting KDR (Novartis, 16071550)
Link: https://pubchem.ncbi.nlm.nih.gov/compound/16071550
